Gene list: AA-68-OJ16_0.1uM
Species: Homo sapiens
Database: Harmonizome dataset NIBR DRUG-seq U2OS MoA Box Gene Expression Profiles
Description: Dose=0.1uM, (3R)-3-methyl-4-[5-[(3S)-3-methylmorpholin-4-yl]-2-(1H-pyrazol-5-yl)-[1,3]thiazolo[5,4-d]pyrimidin-7-yl]morpholine (Novartis, 145996536)
Link: https://pubchem.ncbi.nlm.nih.gov/compound/145996536
Set type: drug perturbation
Association: gene-drug perturbation associations by differential expression of gene following drug perturbation
Measurement: gene expression by RNA-seq

Increased expression (188):
MT2A, RPL12, RPL13A, NBEAL1, RPL37, RPL7A, RPLP2, RPL28, FAU, RPL27A, RPL36, CLPTM1L, RPL19, TMSB10, TMEM258, RPS4X, C19orf33, RPLP1, EEF1D, RPS16, RPS18, RPL10A, NNMT, RPL3, RPS17,
PFDN5, UBA52, RPS11, RPL34, RPS8, ZNF90, IL18, NPC2, RPL32, RPL15, RPS9, MRPL13, RSL24D1, RPS10, RPL41, TSTD1, RPL23, RPS19, RPL30, RPS12, RACK1, RPL35A, RPS15A, RPL9, TMEM256,
RPS28, RPL27, RPS7, ITM2C, DMAC1, RPS26, C5orf46, RPS6, RPL35, C12orf57, RPS15, RPS13, UXT, EIF3K, RPS5, RPL18, OST4, LGALS1, NDUFB11, RPS2, S100A2, RPS27, RPLP0, MT1E, RPL38,
RPS21, RPL22L1, RPL5, EEF1B2, PAGE2B, IFITM3, NOP53, DDTL, RPL11, RPS23, SERF2, RPS27A, TZMP1, RPL29, TIMP1, CCDC142, RPL18A, MYL12B, RPS25, RPL31, RPSA, ATP5MC2, SNRPD2, ETHE1, OCIAD2,
RNF181, SSR4, GPX4, ELOB, NME1-NME2, TMEM219, VIM, GSTO1, EIF3L, NENF, RPL7, TRMT112, TOMM7, RPL23A, SYCE1L, RPS3A, TPT1, RPL4, MGST3, COX6A1, MYL12A, GLRX, COX4I1, LRRC75A, S100A6,
MZT2B, HCFC1R1, UBL5, SMIM29, SELENOH, COMMD6, SELENOW, DNPEP, RPS24, ANAPC11, RPL6, RPS14, RPL26, CAV1, RPL14, DPM3, COX5B, MZT2A, FIS1, SMDT1, MRPL51, IER3, CCN2, BLOC1S1, PMEPA1,
IFI27L2, NDUFA3, CD44, AMIGO2, CD63, BEX2, RPL17-C18orf32, PHC2, POLR2G, MSRB2, MRPS21, DNPH1, A1BG, NOP10, RPP21, UQCRQ, COX7A2, FBXO32, COX6B1, C19orf53, CHCHD2, VSTM1, POLR2L, IGFBP7, POLR1D,
PCLO, MYEOV, CATSPER1, MRPS16, ETV4, LAGE3, NDUFB2, TAGLN, SELENOM, HRNR, PSMB3, EEF1A1, CNFN

Decreased expression (67):
DDIT4, PHGDH, SCD, PGK1, CHAC1, HSPA1A, PRDX1, HNRNPA2B1, VCP, KPNB1, MTHFD2, UBE2C, TPI1, SREBF1, ADRM1, RRM2, DNAJC5, TAF13, CALB2, MAB21L4, CRABP2, TACC3, AFG3L2, HNRNPU, LOC112694756,
LDHA, TMED9, EIF2S1, TUBB4B, ENO1, SERPINH1, KTN1, FASN, TTC1, MCM3, TFRC, PCBP1, TIMP3, PSMD2, COTL1, FEN1, SHCBP1, XRCC6, PKM, DNAJA3, CCT7, TRIM26, DPP3, FKBP9, PPP2R1A,
PDLIM1, NUDT15, NEFL, MCAM, SRSF4, FADS2, CKAP4, BMS1, GPT2, MTHFD1, PRAME, HSP90AA1, ECHS1, NUDC, NDN, FKBP4, HNRNPAB
